# BRD-K86797399_pracinostat_HEPG2_24_h_0.04_um

Organism: Homo sapiens
Source: Harmonizome dataset LINCS L1000 CMAP Signatures of Differentially Expressed Genes for Small Molecules
Set type: small molecule perturbation
Association: gene-small molecule associations by differential expression of gene following small molecule perturbation
Measurement: gene expression by L1000 assay

Increased expression (51):
1060P11.3, ADAM10, ADGRE5, AKR1C1, AKR1C2, ASPN, CCN2, CD9, CDC42, COL11A1, COL1A1, COL1A2, CTSB, CTSZ, CXCL8, DUSP6, FNDC3B, GOLM1, GREM1, ICAM1, IGFBP5, IRS1, ISOC1, JUNB, LRP10,
LUM, MAPT, MEIS1, MFAP2, MLLT11, MPPED2, NCAM1, PDGFA, PDGFC, PFKM, PLLP, PTGS1, PTN, RBP1, S100A4, SCPEP1, STAT1, SULF1, SULT1C2, TPM2, TPP1, UCHL1, VNN1, WNT5A, WT1,
XIST

Decreased expression (42):
- SLC39A8 (solute carrier family 39 member 8)
- CCNA2 (cyclin A2)
- CEACAM5 (CEA cell adhesion molecule 5)
- NETO2 (neuropilin and tolloid like 2)
- BDH1 (3-hydroxybutyrate dehydrogenase 1)
- IRAK1 (interleukin 1 receptor associated kinase 1)
- EFEMP1 (EGF-like fibulin extracellular matrix protein 1)
- C1orf115 (chromosome 1 open reading frame 115)
- EIF1AY (eukaryotic translation initiation factor 1A Y-linked)
- CD99 (CD99 molecule (Xg blood group))
- SFTPB (surfactant protein B)
- NES (nestin)
- HPGD (15-hydroxyprostaglandin dehydrogenase)
- DEFB1 (defensin beta 1)
- SQLE (squalene epoxidase)
- UAP1 (UDP-N-acetylglucosamine pyrophosphorylase 1)
- HBB (hemoglobin subunit beta)
- ATMIN (ATM interactor)
- DBI (diazepam binding inhibitor, acyl-CoA binding protein)
- CLEC3B (C-type lectin domain family 3 member B)
- EPHX3 (epoxide hydrolase 3)
- TCF4 (transcription factor 4)
- HOPX (HOP homeobox)
- KDM5D (lysine demethylase 5D)
- KCNE4 (potassium voltage-gated channel subfamily E regulatory subunit 4)
- ECH1 (enoyl-CoA hydratase 1)
- HMGCS1 (3-hydroxy-3-methylglutaryl-CoA synthase 1)
- SELENBP1 (selenium binding protein 1)
- CTSH (cathepsin H)
- ACAT1 (acetyl-CoA acetyltransferase 1)
- SPRR1A (small proline rich protein 1A)
- CNR1 (cannabinoid receptor 1)
- DDX3Y (DEAD-box helicase 3 Y-linked)
- ZBTB18 (zinc finger and BTB domain containing 18)
- CSNK1A1 (casein kinase 1 alpha 1)
- APOBEC3B (apolipoprotein B mRNA editing enzyme catalytic subunit 3B)
- LMO3 (LIM domain only 3)
- NSD2 (nuclear receptor binding SET domain protein 2)
- PPIF (peptidylprolyl isomerase F)
- DCLK1 (doublecortin like kinase 1)
- DEGS1 (delta 4-desaturase, sphingolipid 1)
- AKT1 (AKT serine/threonine kinase 1)
